Gene set: dequalinium chloride-6296
Species: Homo sapiens
Database: Harmonizome dataset CMAP Signatures of Differentially Expressed Genes for Small Molecules
Set type: small molecule perturbation
Association: gene-small molecule associations by differential expression of gene following small molecule perturbation
Measurement: gene expression by microarray

Increased expression (98):
GABRR2 STC2 WDR25 GPC3 SPRR1A AKR1C1 ZNF276 LY6D CHST8 DLC1 NTM NPEPL1 TNFRSF25 CDHR2 PIK3R5 CBFA2T2 CAVIN1 RGS10 DDIT3 TRIM29 GABRB2 DDR1-DT NOS1AP DNAI4 PFKFB4
CALD1 TRAV8-3 ALDOB ADAM22 SCARA3 ZNF589 WSB1 KLK7 CRYBG2 CABIN1 PAK5 MTRF1L EPHB2 BRF1 CCPG1 PLAG1 KDM4B CEP164 SYCP2 ZFP30 KAZALD1 FBXO21 MFGE8 NOL12 GGT1
CIC HOMER3 P2RY6 ESRRG CDK13 RIN3 GATA2 TBL1Y SSH3 SLC1A4 INO80D CHAC1 TRIB3 KCNJ5 CCNO L3MBTL1 DDIT4 RAB3B DTX2P1-UPK3BP1-PMS2P11 EMID1 C8orf44 HOXC11 SLC37A1 IKBKE ASTN1
NOD1 SSX1 RAB3IL1 DENND3 KIF1A SIRAL2 RNF19B AFF1 GRAMD1C PTCH1 PPARD IGL IRF4 FXYD2 FLT1 CD79B ASB1 NR4A1 EML3 REC8 CD68 NTS ABCB9

Decreased expression (98):
MTR BIK XYLT2 ZNF675 SLC3A1 ASL PRR14L ZFYVE16 SLC35H1 TAF5L BCL9 GTF3C4 MUM1 FIRRM B4GALNT1 LZTR1 RRS1 FAH USP39 VCPIP1 LYPLA2P1 SLTM DNA2 PPRC1 STEEP1
MFSD11 KIFC1 BPHL IREB2 ASB13 CINP STARD13 TMEM132A ZNF197 C1orf56 DNAAF2 PSMB8 ABCA11P ANAPC2 SLC16A2 ZBTB10 HCFC2 RARS1 ZNF324 DDX6 PRMT7 ADAM15 PCSK7 TMEM62 TBC1D10B
CLIP4 MNX1 PEMT F3 CHRNA5 SH3TC2 FSD1 HPS6 RMND1 IFNAR1 HYI ZNF239 CHST10 INAVA ZSCAN5A CST6 TOR4A MTG1 USB1 PER3 LDAF1 SYNC KDM1A TRAIP TPCN1
ZNF665 WDR18 YIPF5 PLA2G7 TCIRG1 PIM2 ZNF304 SYTL2 DEAF1 ADGRF1 CHEK2 CMAS CCNT1 HIKESHI NPM3 MUC3B MRPL28 NUDT13 EHD3 NID2 SLITRK5 SLC9A1 TUBA3C
